Gene list: GSE200099 3 V 0 HONOKIOL HUMAN
Species: Homo sapiens
Database: Enrichr library RummaGEO DrugPerturbations 2025
Study: GSE200099
Set type: genes differentially expressed after treatment with a drug or compound
Resource: https://rummageo.com/

Up-regulated or higher (40):
- PLTP (phospholipid transfer protein)
- WARS1 (tryptophanyl-tRNA synthetase 1)
- MUC17 (mucin 17, cell surface associated)
- FOLR2 (folate receptor beta)
- FMNL2 (formin like 2)
- SMIM3 (small integral membrane protein 3)
- SLC68A1 (solute carrier family 68 member 1)
- ITPR1 (inositol 1,4,5-trisphosphate receptor type 1)
- SLC38A1 (solute carrier family 38 member 1)
- ITGA6 (integrin subunit alpha 6)
- MGLL (monoglyceride lipase)
- CHGA (chromogranin A)
- LIN7A (lin-7 cell polarity scaffold A)
- TMT1A (thiol methyltransferase 1A)
- B4GALNT4 (beta-1,4-N-acetyl-galactosaminyltransferase 4)
- PHKB (phosphorylase kinase regulatory subunit beta)
- DDIT3 (DNA damage inducible transcript 3)
- CYREN (cell cycle regulator of NHEJ)
- KRT17 (keratin 17)
- TRAPPC6B (trafficking protein particle complex subunit 6B)
- RAPGEF3 (Rap guanine nucleotide exchange factor 3)
- ARSG (arylsulfatase G)
- SMOC1 (SPARC related modular calcium binding 1)
- GM2A (ganglioside GM2 activator)
- MISP (mitotic spindle positioning)
- PARP14 (poly(ADP-ribose) polymerase family member 14)
- KLC4 (kinesin light chain 4)
- HNMT (histamine N-methyltransferase)
- ARRDC3 (arrestin domain containing 3)
- GORAB (golgin, RAB6 interacting)
- CCPG1 (cell cycle progression 1)
- SKAP2 (src kinase associated phosphoprotein 2)
- DAAM2 (dishevelled associated activator of morphogenesis 2)
- BNIP3L (BCL2 interacting protein 3 like)
- TTC22 (tetratricopeptide repeat domain 22)
- ZNF334 (zinc finger protein 334)
- SDSL (serine dehydratase like)
- SLC5A3 (solute carrier family 5 member 3)
- COPA (coat protein complex I subunit alpha)
- DDX60L (DExD/H-box 60 like)

Down-regulated or lower (58):
- ACOT7 (acyl-CoA thioesterase 7)
- ACTC1 (actin alpha cardiac muscle 1)
- ARMC3 (armadillo repeat containing 3)
- ATAD3A (ATPase family AAA domain containing 3A)
- BOP1 (BOP1 ribosomal biogenesis factor)
- C3orf52 (chromosome 3 open reading frame 52)
- CARM1 (coactivator associated arginine methyltransferase 1)
- CCDC124 (coiled-coil domain containing 124)
- CLUH (CLUH binding protein of NUMT mRNA)
- DDX51 (DEAD-box helicase 51)
- DDX54 (DEAD-box helicase 54)
- DHX30 (DExH-box helicase 30)
- DIAPH1 (diaphanous related formin 1)
- DNAJC11 (DnaJ heat shock protein family (Hsp40) member C11)
- DUS3L (dihydrouridine synthase 3 like)
- DVL1 (dishevelled segment polarity protein 1)
- ECSIT (ECSIT signaling integrator)
- EDC4 (enhancer of mRNA decapping 4)
- EIF3G (eukaryotic translation initiation factor 3 subunit G)
- FBF1 (Fas binding factor 1)
- GRIN2B (glutamate ionotropic receptor NMDA type subunit 2B)
- HS6ST1 (heparan sulfate 6-O-sulfotransferase 1)
- ILF3 (interleukin enhancer binding factor 3)
- INPP5A (inositol polyphosphate-5-phosphatase A)
- IPO4 (importin 4)
- KHSRP (KH-type splicing regulatory protein)
- KRTAP29-1 (keratin associated like protein 29-1)
- LGALS14 (galectin 14)
- MAP2K3 (mitogen-activated protein kinase kinase 3)
- MAPKAPK3 (MAPK activated protein kinase 3)
- MIER2 (MIER family member 2)
- MLLT1 (MLLT1 super elongation complex subunit)
- MRPS5 (mitochondrial ribosomal protein S5)
- MYH6 (myosin heavy chain 6)
- MYH7 (myosin heavy chain 7)
- MYL2 (myosin light chain 2)
- NAT10 (N-acetyltransferase 10)
- NOC2L (NOC2 like nucleolar associated transcriptional repressor)
- NOP14 (NOP14 nucleolar protein)
- PDCD11 (programmed cell death 11)
- POLR1A (RNA polymerase I subunit A)
- PXDC1 (PX domain containing 1)
- QSOX1 (quiescin sulfhydryl oxidase 1)
- RABL6 (RAB, member RAS oncogene family like 6)
- RDH13 (retinol dehydrogenase 13)
- RNF225 (ring finger protein 225)
- SART1 (spliceosome associated factor 1, recruiter of U4/U6.U5 tri-snRNP)
- SATL1 (spermidine/spermine N1-acetyl transferase like 1)
- SCAP (SREBF chaperone)
- SCARB1 (scavenger receptor class B member 1)
- SURF2 (surfeit 2)
- TAS2R42 (taste 2 receptor member 42)
- TBC1D24 (TBC1 domain family member 24)
- TCOF1 (treacle ribosome biogenesis factor 1)
- TMEM109 (transmembrane protein 109)
- TNNI3 (troponin I3, cardiac type)
- TNRC18 (trinucleotide repeat containing 18)
- TRIP13 (thyroid hormone receptor interactor 13)
